# Apalutamide_COLO 205

Organism: Homo sapiens
Source: Harmonizome dataset Tahoe Therapeutics Tahoe 100M Perturbation Atlas
Set type: drug perturbation
Association: gene-drug perturbation associations by differential expression of gene following drug perturbation
Measurement: gene expression by RNA-seq

Apalutamide perturbation in COLO 205 cell line (Tahoe Therapeutics)

Increased expression (100):
DNAJC15, ARHGAP26, SNTB1, NAALADL2, BTBD9, EPSTI1, CYP3A5, NCKAP5, SYNE2, SPATA13, SPTBN1, LMO7, ITGA6, ATP10B, RUNX1, PTBP3, SLC12A2, MECOM, PRKCA, FMN1, RNF43, ETV6, MEIS2, SORBS1, TC2N,
FAT1, CHST11, MAN1A1, TSHZ2, NKD1, LRBA, NRIP1, UTY, CPEB4, MX1, PRELID2, PLSCR1, EHF, MACC1, TBL1XR1, EGLN3, PRKCE, STAT1, EPHB2, SH3PXD2A, RALGAPA2, STK24, ZBTB20, DSPP, INPP4B,
UTRN, ARHGAP32, ALPK1, BCLAF1, PLCB1, ELOF1, LRCH1, IFNGR1, DDX60, FOXP1, SIPA1L2, HUWE1, TMEM62, GMDS, PDZD8, ADD3, OARD1, CACNA1D, OAS3, ZMYM2, MSI2, ETNK1, B4GALT5, TCF7L2, ABHD2,
PRSS3, ERBIN, ITGA1, VPS13B, IGF1R, SCAPER, ST14, LPP, AOPEP, CEMIP2, CARMIL1, PHF3, SERINC5, GOLM2, EXOC4, STK39, DGKH, VMP1, MLPH, KIAA1217, ARGLU1, PROX1, ABCA1, KLF5, CMPK1

Decreased expression (100):
TPT1, PTMA, GAPDH, B2M, LCN2, HSPA5, FTL, RPL35A, EGR1, HLA-B, ACTG1, LYZ, RPL34, NDRG1, LOC102724023, PABPC1, PERP, CANX, RPL23, TMSB10, UBC, RAB7A, EIF1, IFI6, RPS24,
AREG, INTS6, RPL7L1, P4HB, PKM, MUC20, GCLC, RPLP1, RPS6, TM4SF1, RPL31, RPL19, MT2A, HLA-A, HLA-E, HSP90AA1, HSP90B1, S100A6, RPS25, LOC112694756, ERO1A, IER3, AHI1, RPS8, WSB1,
MORF4L2, GFPT1, RPL37, HM13, RPS29, S100P, JUN, SLC38A1, MCL1, FTH1, RPLP0, RPL7A, RPL9, IGFBP3, SLC38A2, PGK1, RPL11, RPS27, DNAJA1, KPNB1, RPS16, SP100, RPS13, RPL26, VCL,
HLA-C, VDAC1, RPLP2, PRRC2C, ANKHD1, RACK1, ERN1, RPS19, UBE2B, RPS23, RPL37A, EZR, POLR2A, RPS12, S100A9, SEC31A, ENO1, C6orf132, RPS27A, PIBF1, STAU1, VIM, RPS3, HSP90AB1, H3-3B
